# AGBL5

Organism: Homo sapiens
Source: CM4AI KOLF21J CRISPRi Gene Perturbation Atlas, Harmonizome

Up-regulated genes (261):
ACKR1, ADRA1A, AKR1C8, ALLC, ANKRD30B, APOC4, AREG, ASB12, ASB15, ATP11C, B3GNT8, BIRC6, BTBD16, C16orf78, C3, C5AR2, CA5A, CACUL1, CALHM2, CAPN8, CAPS, CARNS1, CASP6, CATIP, CATSPERH,
CCDC70, CCR8, CD160, CD300LG, CDA, CDC45, CDRT15, CEBPE, CELF6, CFAP45, CHKA, CHRM5, CHST5, CIMAP1C, CLDN16, CLEC4D, CNGB1, CNTN6, CPB1, CSNK2A3, CXCR6, CXorf58, CYP2C9, CYP2E1, CYP2U1,
CYP4F3, DACT2, DARS1, DLX5, DNAH8, DNAJC5B, DPP10, DPPA3, DQX1, DRD2, EBF3, EIF4E1B, ERFE, EXOC3L2, FAM151A, FAM181B, FBXO32, FOXD1, FOXN4, GALNT15, GATA1, GBX2, GCOM1, GDA, GDNF,
GINS4, GLOD5, GNG13, GNRH2, GNRHR, GOLGA6B, GP1BA, GP1BB, GPAT2, GPBAR1, GPR183, GPT, H2BC1, HHATL, HIRIP3, HJV, HRH1, HUS1B, HYLS1, IBSP, ID3, IGF1R, IGFL3, IL31RA, IL5,
IP6K2, IRAG2, ITFG1, ITGAD, KCNC2, KCNE2, KIAA2013, KLHL12, KLHL29, KLK15, KLK4, KLLN, KLRF1, KRT86, LCN12, LHFPL7, LIMS4, LMX1B, LPAR5, LRIT3, LRRC71, LRRIQ4, LTB, LY6L, LYPD2,
MARK4, MED4, MEIKIN, MICAL2, MINAR1, MIP, MOV10L1, MPL, MRPL53, MYO1A, MYOM3, MYOZ2, NEK7, NIM1K, NIPAL4, NOTCH2NLR, NPFF, NPIPA7, NR2C2, NUP210, OLIG1, OPRM1, OR51Q1, OR52H1, OR52N4,
OR56A4, OR8D4, PADI1, PARP15, PAX5, PCCA, PCDHB6, PCDHGA11, PEAK1, PF4V1, PHF13, PIP, PLXNB3, PODN, PON1, PON3, POSTN, POU3F3, PPBP, PRR18, PSD2, PSKH2, PSMA5, PTGER2, PTPRQ,
RFPL3, RGCC, RIN1, RNASEL, ROR2, RP9, RPEL1, RPL22L1, RSAD2, RTL10, RTN4RL1, RUFY4, S100A2, SAMD7, SARAF, SCNN1G, SCPPPQ1, SELENOF, SELP, SERPINA5, SERPINH1, SLAMF6, SLC22A16, SLC28A3, SLC32A1,
SLC36A3, SLC4A1, SMARCC1, SMIM14, SMIM22, SMIM31, SMOX, SMURF1, SMYD1, SOSTDC1, SOWAHB, SP100, SPATA31H1, SPDYC, SSTR1, STON1, STX1A, SYCP2, SYNGAP1, SYT5, TANC1, TARBP1, TAS2R19, TBATA, TCF21,
TDO2, TECRL, TEX12, TEX35, TG, TMEM131, TMEM245, TMEM265, TMOD2, TMPRSS4, TNNT3, TRAM2, TREML1, TRIM10, TRPC5OS, TSKS, UBE2Q1, UCP2, UGT2B4, UMODL1, UNC45B, USP45, USP49, VIPR2, WASF2,
WDR26, WNT3A, WNT7B, ZC2HC1B, ZC3H11B, ZFC3H1, ZMYND15, ZNF267, ZNF467, ZNF566, ZNF585A
